Gene list: Ifosfamide-17 mg/kg in Saline-Rat-Spleen-1d
Species: Rattus norvegicus
Database: Enrichr library DrugMatrix
Set type: genes differentially expressed in rat or human cells and tissues after a compound
Resource: https://ntp.niehs.nih.gov/drugmatrix/

Up-regulated or higher (313):
Abcc1, Acp5, Acta2, Adgre5, Adprs, Aif1, Ak3, Akr1a1, Akr1b1, Alox15, Apoe, Arap1, Arf5, Arhgap27, Arhgdib, Arpc1b, Atp1b3, Atp5f1c, Atp5mc2, Atp5pb, Atp6v1c1, Bach1, Bcas2, Bpgm, Brd2,
Bri3, Bsg, C17h6orf62-ps1, C1h11orf58, C1h19orf12, C1qa, C1qb, C1qc, Canx, Cavin1, Ccdc47, Ccl5, Cd36, Cd37, Cd40, Cd44, Cd48, Cd53, Cd63, Cd8a, Cdc25b, Cdc42, Cdipt, Cenatac, Cfl1,
Chd3, Clic2, Clic5, Clu, Cmpk1, Cnpy3, Col4a1, Copb2, Cops9, Copz1, Cotl1, Cox7a2l, Cp, Creg1, Crlf3, Csrp1, Ctsc, Ctss, Ctsz, Cuta, Cxcl10, Cxcl12, Cyb561a3, Dazap1, Ddx6,
Degs1, Dek, Dhrs1, Dnase1l3, Dock8, Dpp7, Dstn, Eef1g, Eef2, Eif3g, Eif5, Entrep3, Ep300, Ercc3, Erp29, Ets1, Fbxl5, Fcgr3a, Fech, Fermt3, Flna, Fth1, Furin, Gabarap, Gapvd1,
Gda, Gdi2, Gga3, Git2, Glmp, Grn, Gstt3, Hck, Hemgn, Herpud1, Hipk1, Hmox1, Hnrnpa1, Hnrnpf, Hprt1, Hspa5, Iah1, Icam2, Id3, Idh3g, Ifrd2, Igfbp3, Il2rg, Irf1, Irf5,
Itgb2, Itm2c, Jak3, Kansl2, Khk, Pnp, Kmt2e, Kmt5c, Lamp1, Lck, Lcp1, LOC100125365, LOC100910973, LOC120101643, LOC366772, LOC498277, LOC641523, Loxl1, Lrp1, Lsp1, Ltbp4, Ly86, Macroh2a1, Map3k12, Marcks,
Marcksl1, Mau2, Mdh2, Med1, Med15, Mesd, Mfge8, Mob1a, Mrfap1, Mrpl17, Myh9, Myo1g, Ndufb10, Nedd4, Nherf1, Nlgn2, Nop53, Npc2, Npm1, Nr1h3, Nubp1, Numa1, Osbpl9, Ostf1, Oxa1l,
P4hb, Pdia3, Pdia4, Peli1, Pgk1, Pgls, Phlda3, Phospho1, Pias1, Pik3cd, Pilrb2l2, Plac8, Plbd2, Plcg1, Plec, Plpp3, Pnrc1, Pnrc2, Popdc2, Ppp1cc, Ppp1r12c, Ppp1r18, Ppp2r1b, Prdx1, Prph,
Psma1, Psma2, Psma6, Psmb3, Psmb9, Psmc2, Psmc4, Psme1, Ptprc, Pttg1ip, Puf60, Pycard, Rab11b, Rab8b, Rac1, Rack1, Rad23b, Rarres2, Rasa3, Rassf5, Rbm39, Rfc1, RGD1561181, Rgs19, Rhog,
Rnaset2, Rnf10, Rpl10, Rpl10a, Rpl12, Rpl23, Rpl39, Rpl6, Rps11, Rps15, Rps19, Rps6, Rpsa, Rraga, RT1-DMa, Scoc, Sdhd, Sec11a, Selenop, Selenow, Septin4, Serpinb9, Sert1, Sesn1, Sft2d1,
Sh2b2, Shisa5, Slc25a3, Slc45a3, Slc48a1, Slpi, Sltm, Smad5, Smim7, Smpd1, Snw1, Snx3, Sparc, Sptbn1, Srm, Srrm1, Srsf11, Srsf5, Stk10, Strn4, Sub1, Supt16h, Tagln, Taldo1, Thada,
Timm23, Tln1, Tmbim6, Tmcc2, Tmed10, Tmed2, Tmem176a, Tns1, Tob2, Top1, Tpm4, Tprg1l, Traf3ip3, Trim28, Trir, Trrap, Tsc22d1, Ttc28, Ttyh3, Tuba1b, Txnip, Ube2b, Ucp2, Use1, Uso1,
Vamp5, Vcam1, Vps25, Vps29, Vsir, Wbp2, Wipf1, Ypel3, Zbtb7a, Zcchc7, Zeb1, Zfp410, Znrf1

Down-regulated or lower (287):
Pkd2, Syvn1, Sfpq, Ccna2, Hmgb1, Mcm5, Rbis, Tmem14c, Asic3, Cdk1, Kcna2, Mgp, Rnase4, Selenof, Ndufa3, Tyrobp, Nup210, Eef1b2, Incenp, Ywhae, Wdr1, Ewsr1, Lsm5, S100a9, Rnpc3,
Chd4, Lyz2, Ciao2b, Zc3h15-ps3, Usp18, Diaph1, Cdca4, Ceacam9, Memo1, Snrnp27, Cks2, Cebpd, Tsc22d4, Rps5, Ap2m1, Cic, Psmb4, Rps3a, Pklr, Hnrnpk, Arhgef18, Cggbp1, Glrx3, Rpl35a, Tcp11l2,
Chchd3, Cdkn2c, Hcfc1r1, Shmt2, Tcp1, Abi1, Bud31, Slc7a12, Vamp4, Rps17, Fam120a, Slc40a1, Uqcrh, Aqr, Ankrd13c, Cpeb4, Prpsap2, Adora3, Ddx21, Kpna3, Nipsnap3a, Ube2j2, Lyl1, Rbbp6, Psma4,
Dyrk2, Ahcy, Rps7-ps20, Scn4a, Alpk3, Mmp14, Ptpn6, Srrm2, Brd7, Lig1, Hk1, Tnf, Dhx38, Capn15, Katnbl1, Serbp1, Mrps5, Sik1, Sars1, Kgd4, Park7, Rps8, LOC120102456, Ikzf5, Timm10,
Kmt2c, Rita1, Samd9, Ghdc, Larp4b, Nme2, Prmt2ip, Casp2, Hbs1l, Dync1i2, Tubb4b, LOC690109, Pabir1, B3GNT1, Man1a1, Skap2, Ccl6, Hif1a, Mrpl41, Mki67, Ankmy2, Hmbs, Pcbp1, Cops6, Spon2,
Snrpb, Mier1, Uba2, Tfrc, Arf4, Cnot10, Pecr, Atp5f1a, RGD1564906, Papss1, Trnt1, Tlnrd1, Abhd8, Dusp2, Stmn1, Vdr, Sf3b2, Sdcbp, Rbm3, Gins1, Serpini2, Atg12, Guk1, Ctbp1, Cbx5,
Ddx42, Cd74, Ubl3, Nek9, Jchain, Cdk11bl1, Snrpel1, Mif, Rrp7a, Luc7l2, Hmgn1, Mrps33, Prr13, Ndufa5, Oas1k, Gpha2, Alas2, Alad, Pan3, Cr1l, Haus4, Ip6k1, Hrg, Rfx1, Ptpn11,
Mybl2, Nup93, Tagln2, Bzw2, HIAT1, Rai14, Kcnn4, Rbbp7, Ppp1cb, Arl2bp, Adsl, Ibsp, Prc1, Stk38, Gata1, Tardbp, Ankrd10, Hspa8, Stx1b, Stard7, Tmem256, Arhgap11a, Ppp4r3a, Asxl1, Usp2,
Dnaja2, Banf1, Pld2, Arl8b, Clta, Vps51, Rapsn, Racgap1, Ranbp9, Ran, Bnip3l, Ybx3, Snx2, Hnrnpm, Rsad2, Gmfg, Urod, Cs, Atp6v0b, Dhrs11, Vdac2, Carhsp1, Ncapd2, Erap1, Mgat3,
Dnajc9, Slc30a9, Ptpn7, Tpt1, Itpa, Gsta2, Minpp1, Tap1, C1qbp, Ccng1, Abcb6, Ece1, Lypla2, Tspan3, Irf7, Smox, C1h9orf40, Hmga2, Chmp5, Sorbs1, Jagn1, Cops2, Nop10, Tacr1, Amfr,
Mta2, Mknk1, Cltc, Lage3, Rpl13a, Reck, Akt2, Cdc50a, Pacc1, Dapk1, Brk1, Rpl32, S100a4, Ifrd1, Smap2, RT1-Da, Kdelr2, Pop7, Hypk, Mphosph8, Baat, Tmem134, Ube2l6, Acd, Tmod1,
Xpo7, Trim27, Zfand6, Triobp, Fmnl3, Usp5, Cbfb, Marchf6, Psmd2, Fundc1, Uhrf2, Anp32e
